Organism: Homo sapiens
Source: CM4AI KOLF21J CRISPRi Gene Perturbation Atlas, Harmonizome

Up-regulated genes (250):
ABCA13, ABCC2, ADAM18, ADAM7, ADAMTS15, ADTRP, AGXT2, ALLC, ANKRD34A, ANXA2R, AP1M2, APOL2, AQP6, ARL11, ASAH2, ASPSCR1, ATP2B3, AVP, AZU1, B4GALNT2, BHLHA15, BPI, C17orf107, C8orf48, CCDC177,
CCDC190, CCN4, CD164L2, CDHR4, CETP, CFAP53, CHI3L2, CHRM1, CIMAP1D, CITED1, CLDN16, CLEC19A, COL8A1, COX6A2, CPHXL2, CTIF, CTSO, CYP21A2, DAP, DERPC, DNAJC16, DNAJC6, DRC7, DYNAP, EGR2,
ENTPD8, EPG5, ERICH3, ERICH6B, ETV2, EVI2A, EVPLL, F2, FAM107A, FAM110B, FAM43B, FAM9C, FBXL8, FCER2, FERMT2, FGF4, FKBP9, FNDC11, FOXE1, FOXP3, FXYD3, GALNTL5, GATA4, GBA3, GBX2,
GDPD4, GJA4, GK3, GLYATL1B, GPR151, GPR20, GPR75, GPR78, GRXCR1, H3C15, HBA1, HBB, HEMGN, HIVEP3, HMX3, HNF4A, HSD17B13, HTR6, IDO1, IER5L, IFT70B, IL17B, IL27RA, ITPKA, KCNK4,
KCNK7, KCNK9, KHDC1L, KIF1B, KIF5A, KLK7, KMO, LAT2, LCN2, LCT, LGALS9, LHX2, LIME1, LIPC, LITAFD, LKAAEAR1, LMO1, LOC124906892, LRFN4, LRG1, LRRC38, LRRC73, LYNX1, MAS1, MILR1,
MISP, MLN, MOBP, MOG, MPPED1, MPZ, MR1, MS4A6E, MTMR3, MYADML2, MYD88, MYLK2, MZF1, NFAM1, NHLRC4, NLRP9, NPAS4, NPIPB9, NR0B1, OCM, OR11G2, OVOL1, OXSM, PADI4, PARM1,
PCDHA6, PCDHGA4, PDE11A, PDE1B, PDIA5, PDYN, PDZRN3, PIK3CG, PKHD1L1, PLA2G15, PLA2G5, PLCG1, PLEKHG3, PLGLB2, PNMA5, POLN, POTEC, PRB4, PRR35, PSCA, PSORS1C1, PTGER1, PTGER4, RAMACL, RASA2,
RASAL3, REELD1, RFX3, RGS4, RHBDL1, RHOB, RNF139, RTBDN, RYR1, RYR2, S100Z, SAA4, SACK1A, SAP25, SDF2, SEMA3G, SEMA6D, SERPINB5, SH3TC2, SIAH3, SLC16A6, SLC23A3, SLC25A2, SLC25A34, SLC25A43,
SLC26A4, SLC35B4, SLC37A2, SLC52A1, SMIM24, SMYD1, SNX20, SOAT2, SOX18, SP6, SPATA9, SPATS1, SPHK1, ST3GAL5, SULT6B1, SYCP2, SYT5, SYTL4, TAS1R1, TBC1D3B, TCHH, TEX13B, TEX19, TFAP2A, TLR8,
TMEM101, TMIGD3, TMPRSS12, TMT1A, TNFRSF11A, TNS1, TPPP2, TRAM1L1, TRIM7, TRPV5, TSPYL1, TTC21A, TUBB8, UCP1, ULBP3, USH1G, UTS2, VWA3B, WDR64, XKR3, YIF1A, ZBED6, ZFP92, ZNF207, ZNF816

Silenced gene: GALNT6
